Organism: Homo sapiens
Source: Enrichr library LINCS L1000 Chem Pert
Set type: genes differentially expressed after treatment with a drug or compound
Resource: https://clue.io/

Up-regulated or higher (159):
ABCG2, ACKR3, ADA2, AKR1C1, AKR1C2, AKR1C3, ALDH3A2, ALDH5A1, ALDOC, AMT, ANGPT1, ANKRD36B, ASS1, ATF3, BCL11A, BST2, BTG1, C14orf132, C1QA, C1QB, C1R, C1S, CAT, CBS, CD14,
CD46, CDH3, CDKN1C, CEBPD, CELF2, CFB, CFD, CLU, COL3A1, CREG1, CTSA, CTSD, CTSS, CXCL2, DMXL2, EPHX1, FAXDC2, FBLN1, FOSB, FOXO4, FTH1, FXYD3, GAA, GABARAPL1, GALNS,
GLRX, GLUL, GM2A, GOLGA8B, GPNMB, GRN, GSE1, HBB, HLA-E, HMOX1, HOXA5, HSPB8, ID3, ID4, IDS, IFI30, IFITM1, IGFBP2, IGFBP5, IL15, IRS1, ISCU, ISYNA1, KAZN, KCNQ1,
KLF4, LEPR, LETMD1, LGALS3, LGALS3BP, LITAF, MARCHF6, MEIS1, MEIS2, MXI1, N4BP2L1, N4BP2L2, NBPF10, NDRG1, NFKBIA, NID2, NISCH, NOTCH3, NR4A2, NUPR1, NYNRIN, OPTN, PAPSS2, PBX1, PBXIP1,
PDCD4, PHGDH, PIK3C2B, PIK3R1, PKIG, PLAAT4, PLAGL1, PLEKHA5, PLPP3, PROS1, PSAP, QPRT, RARRES1, RBP1, RGS2, RHOBTB3, RNASET2, RPL31, RTN3, S100A4, S100A8, SELENBP1, SELENOP, SERPINA3, SH3BGRL,
SHFL, SIDT2, SLC39A8, SNAP25, SNHG32, SNX2, SOD2, SPG11, SPINK2, SQSTM1, SSBP2, ST6GALNAC2, STAT3, SULT1A1, SULT1A2, TFRC, TMT1A, TNFSF10, TPD52L1, TPP1, TPST2, TSC22D3, TSPAN31, TYROBP, UBA7,
UCP2, VAT1, VAV3, VPS13B, WT1, ZMIZ1, ZMYM2, ZNF331, ZNF91

Down-regulated or lower (125):
CENPU, SPC25, F3, ARHGAP29, RPA3, SOX9, TMPO, SYNCRIP, ECT2, STMN1, H2AX, MICAL2, MALL, UGCG, PI3, TGFA, CCNA2, EMP1, TNFRSF12A, THBS4, ECI2, CDC25A, TPX2, TOP2A, DNAJC9,
SMTN, ITGA6, VRK1, NCAPG, TNC, MAP4K4, F2RL1, PNP, PTGS2, FOSL1, SNRPB, RRM2, PDGFA, DDAH1, SMAGP, EPHA2, INHBA, DTL, KIF23, MCM10, CKAP4, TM4SF1, PLAU, SERPINE1, ARHGDIA,
FEN1, SLC20A1, DKK1, TUBB2A, RAD51AP1, CCN1, SUV39H1, ARHGDIB, NME1, TUBB, SQOR, UAP1, TGFBR2, SMC1A, ETV5, STEAP1, MMD, UBE2C, DUSP6, PLK1, TUBB4B, MKI67, HSPA8, CCN2, SERPINB2,
SRM, SPARC, CDCA8, HMGA1, IER3, ITGB5, COL11A1, ZWINT, CDC45, ASF1B, PARP2, TOMM34, KIF18B, CKS2, CKS1B, CCND1, ACOT9, HJURP, GINS2, COPS7A, SHCBP1, GALNT1, RANBP1, TRIP13, EZH2,
TACC3, ELK3, CNN3, TUBB3, BUB1, CDC42, FN1, BIRC5, ICMT, FTSJ1, MYCBP, CLTB, NRG1, UBE2S, MELK, BRCA1, LRRC59, CEP55, KIF20A, CENPA, LOXL2, CYTL1, MMP1, ALDH1A3, CDK1

Gene set: LJP006 HME1 24H-dasatinib-10
